LJP006 SKBR3 24H-AZD-5438-0.37
Homo sapiens, Enrichr library LINCS L1000 Chem Pert

Set type: genes differentially expressed after treatment with a drug or compound
Resource: https://clue.io/

Up-regulated or higher (53):
ADGRA3, AREG, ATM, BTBD3, C1R, C1S, CCL2, CD47, CDH1, CHD7, CHI3L1, CLU, CTSA, CXADR, CXCL13, EIF2S3, ERAP2, EREG, FABP7, FHL1, GCLC, GSTT1, H1-2, HLA-C, HLA-F,
IL32, LTB, LYZ, MAGEA3, MAGEA6, MBOAT7, MMP12, MMP7, OLFM4, PCDH9, PHYH, PLTP, PRAME, PSMB8, PSMB9, RRS1, SDC4, SEL1L3, SERPINB5, SFRP1, SHC1, SLC27A2, SOD2, TAP1, TMEM45A,
TPD52, UGT2B28, VCAM1

Down-regulated or lower (55):
ASPM AURKA BASP1 BNIP3L CAP2 CCNA2 CD55 CDC42EP3 CDCA3 CDH11 CDKN3 CENPE CITED2 CX3CR1 DAPK1 DLGAP5 DNAJC12 EMP2 ENPP1 FLRT2 GRB7 GSE1 HBB HERPUD1 HMGB2
HOXC10 HOXC6 ID2 IER3 IGFBP4 INHBB KIF20A MARCKS NIBAN1 NRGN PEG10 PFDN4 PLK1 PROS1 PYGL RBX1 RPL37A RPS27L S100A9 SAP30 SLC38A2 SLC7A8 SNAP25 SPON2 SUPV3L1
TCN1 TLE2 TMEM50A TOP2A WNT5A
